CPC009 A549 24H-BRD-K19724398-10.0
Homo sapiens, Enrichr library LINCS L1000 Chem Pert

Set type: genes differentially expressed after treatment with a drug or compound
Resource: https://clue.io/

Up-regulated or higher (86):
- NR3C1 (nuclear receptor subfamily 3 group C member 1)
- NSUN5P1 (NSUN5 pseudogene 1)
- AKR1B1 (aldo-keto reductase family 1 member B)
- CALU (calumenin)
- SND1-IT1 (SND1 intronic transcript 1)
- CLEC4M (C-type lectin domain family 4 member M)
- CYP1A2 (cytochrome P450 family 1 subfamily A member 2)
- TCP10L3 (t-complex 10 like 3 (pseudogene))
- CARD8 (caspase recruitment domain family member 8)
- ENTPD4 (ectonucleoside triphosphate diphosphohydrolase 4)
- PPT1 (palmitoyl-protein thioesterase 1)
- GULP1 (GULP PTB domain containing engulfment adaptor 1)
- DYRK2 (dual specificity tyrosine phosphorylation regulated kinase 2)
- GZMK (granzyme K)
- CLCNKB (chloride voltage-gated channel Kb)
- CA3 (carbonic anhydrase 3)
- HTR5A (5-hydroxytryptamine receptor 5A)
- LMO4 (LIM domain only 4)
- C2orf72 (chromosome 2 open reading frame 72)
- CA4 (carbonic anhydrase 4)
- AICDA (activation induced cytidine deaminase)
- DNAJC22 (DnaJ heat shock protein family (Hsp40) member C22)
- NOX4 (NADPH oxidase 4)
- AURKA (aurora kinase A)
- ARHGAP19 (Rho GTPase activating protein 19)
- NOTCH1 (notch receptor 1)
- ACSBG1 (acyl-CoA synthetase bubblegum family member 1)
- GABRB3 (gamma-aminobutyric acid type A receptor subunit beta3)
- SH3BP5 (SH3 domain binding protein 5)
- DGCR6L (DiGeorge syndrome critical region gene 6 like)
- APOE (apolipoprotein E)
- IL21R (interleukin 21 receptor)
- CCDC30 (coiled-coil domain containing 30)
- HDAC6 (histone deacetylase 6)
- DDIT4 (DNA damage inducible transcript 4)
- CD40 (CD40 molecule)
- GOLGA2 (golgin A2)
- ATF2 (activating transcription factor 2)
- ITGAE (integrin subunit alpha E)
- FBXO24 (F-box protein 24)
- CSPG4 (chondroitin sulfate proteoglycan 4)
- COX5A (cytochrome c oxidase subunit 5A)
- NSUN5 (NOP2/Sun RNA methyltransferase 5)
- RTN3 (reticulon 3)
- LOXL1 (lysyl oxidase like 1)
- CHCHD7 (coiled-coil-helix-coiled-coil-helix domain containing 7)
- DCAF7 (DDB1 and CUL4 associated factor 7)
- NOP14-AS1 (NOP14 antisense RNA 1)
- FXR1 (FMR1 autosomal homolog 1)
- NPM1 (nucleophosmin 1)
- CASP6 (caspase 6)
- IDH1 (isocitrate dehydrogenase (NADP(+)) 1)
- ESR1 (estrogen receptor 1)
- FOXC2 (forkhead box C2)
- CLSPN (claspin)
- GNL3L (G protein nucleolar 3 like)
- CCDC177 (coiled-coil domain containing 177)
- CLDND1 (claudin domain containing 1)
- FAM163A (family with sequence similarity 163 member A)
- JPT2 (Jupiter microtubule associated homolog 2)
- ARHGAP22 (Rho GTPase activating protein 22)
- EDEM3 (ER degradation enhancing alpha-mannosidase like protein 3)
- DDB2 (damage specific DNA binding protein 2)
- C2orf68 (chromosome 2 open reading frame 68)
- PSMB10 (proteasome 20S subunit beta 10)
- GDF10 (growth differentiation factor 10)
- KRT31 (keratin 31)
- CDC40 (cell division cycle 40)
- F11R (F11 receptor)
- IFNGR1 (interferon gamma receptor 1)
- CLCN4 (Cl-/H+ antiporter 4)
- ACKR4 (atypical chemokine receptor 4)
- EFR3B (EFR3 homolog B)
- CDS2 (CDP-diacylglycerol synthase 2)
- ING1 (inhibitor of growth family member 1)
- PRPF18 (pre-mRNA processing factor 18)
- CACTIN (cactin, spliceosome C complex subunit)
- INF2 (inverted formin 2)
- STAT3 (signal transducer and activator of transcription 3)
- CNPPD1 (cyclin Pas1/PHO80 domain containing 1)
- SLC35B1 (solute carrier family 35 member B1)
- DPY19L4 (dpy-19 like 4)
- IFT122 (intraflagellar transport 122)
- CEP83 (centrosomal protein 83)
- HRC (histidine rich calcium binding protein)
- NPR1 (natriuretic peptide receptor 1)

Down-regulated or lower (175):
CD33, NPAS1, TIMM17B, CLN3, IL1B, STMN1, DEGS1, ARAP3, GPX7, CD47, BAD, GMIP, HNRNPC, ACTB, ARHGAP26, ASB1, EPB41L1, FERMT2, GFI1B, ATP5MJ, OXCT1, CUL9, PLXNA1, CDC16, FOLH1,
GFER, AMBRA1, BMP5, CES3, C2CD2, CD81, COL5A1, ANKRD12, PAFAH1B3, AEBP1, AURKA, SNCA, FGFR2, GAS7, TIMCC, ALDH18A1, MARS1, CASKIN2, RETREG2, ZNF10, AMH, CALR, CD86, GMPR2, ANKRD27,
NRIP3, EP300, INPP1, ASRGL1, FLJ42627, GNB3, COA1, H2AC8, ERG, ARSB, TFDP1, ATP2C1, GDI2, THAP11, AQP1, FUBP1, SOX11, GAD2, ARHGEF40, ARHGDIB, IKBKE, CDH18, GK, ZC2HC1C, GAR1,
GSTA1, RREB1, HGF, PSME2, GDF2, CAPNS1, IFNA2, AKTIP, FLAD1, FRAT1, JMJD6, ARTN, DIO2, DDR2, GLP2R, ADAM5, TOR1A, HAL, GUCY1A2, FGF18, SACK1E, LAGE3, CLTC, CLDN9, ARMC8,
APPBP2, GML, PTPRC, ERI2, COPS8, ALOX12, NENF, MYL9, CDHR1, CACNG1, ACRV1, GUCA2B, APAF1, ASTN1, EHMT1, DLX4, RFX5, FRAT2, ACOT13, BTN3A1, BCKDK, COPZ2, MAIP1, SATB1, BABAM2,
PPP1R13B, DAXX, KIFBP, APEH, QTGAL, CDK10, GADD45GIP1, STAT5B, FXYD3, PTPN13, KCNQ2, GPATCH3, ADCY1, FGFR1, MMP1, ATP6V1D, DBN1, ADGRE3, CCDC81, ATF4, GNAS, ANKRD36BP2, GABRG2, CD84, DUSP3,
GTF2A1, HPCA, CNGB3, EED, TEAD3, GRID2, DCAKD, BZW1, CNIH1, RBM15B, LSR, CLTCL1, ADSS2, ARRB2, TIMM10B, CRK, BCL10, EIF4G1, ALAD, RRN3, ARSL, H2BC5, CENPA, GABRA5, CDKL5
